# estradiol 5757 human GSE53394 sample 2652

Organism: Homo sapiens
Source: Enrichr library Drug Perturbations from GEO
Set type: genes differentially expressed after treatment with a drug or compound
Resource: http://www.ncbi.nlm.nih.gov/geo/

Up-regulated or higher (351):
RPS24, MTCH2, PHB2, CCT4, UXT, RAB5IF, TARS1, CDC123, ACTG1, NDUFAB1, JTB, AARS1, KARS1, ANXA2, CXCL12, CCT5, RPS29, HSP90AB1, SNRPG, MCM3, CCT8, JAK1, RAN, COX7B, CA12,
RPL36AL, ADSL, PARK7, XBP1, AHSA1, NOP56, SSR2, PGAM1, ECI1, IFITM2, RPL35, SDC2, PPA1, RPL32, GRHL2, SRM, MRPL3, HMGB1, TRAP1, TMED9, DCTPP1, PSMA6, SNRPD3, MARS1, RPLP2,
MAD2L1, PMAIP1, IL17RB, CYCS, NUCLEOLIN, P4HA2, TMEM147, SET, TPD52L1, NDUFC2, TKT, EIF4EBP1, HSPA8, RRM2, CANX, TMSB4X, PTMA, CKS1B, GINS1, RPL24, RPL38, GARS1, AHCY, RPL36, PSMG2,
ATP5ME, ATAD2, HSPD1, TAGLN2, POLR3K, TUFM, SLC27A2, SARS1, PRDX4, CHCHD3, UBL3, KPNA2, WDR12, PPIB, TFF1, PBK, ATP5MC3, SSBP1, DDX21, RPS23, MCM7, CFL1, ENY2, GTF3A, HDDC2,
ARL3, ARPC3, RPS27A, HAX1, HSPA9, H2AZ1, EIF3CL, RSL24D1, AP2S1, UQCRH, IARS1, HINT1, HK1, LRIG1, SLC39A6, HSPE1, GINS2, CENPM, GSTO1, EMP2, RPL19, SLC25A5, HPRT1, PTRH2, ATP5MF,
U2AF1, ASNS, NOL11, RPL11, MREG, TMEM164, HMGB2, DEK, SYBU, TUBB, IMPDH2, C1QBP, BCAP31, RPS26, MCM6, TFRC, IRAK1, NUTF2, PSMA1, NSA2, GLRX5, ATP5F1C, RPL36A, PAICS, ELF1,
CCT3, RHOBTB3, FBL, NRIP1, PSMA4, SERBP1, CS, PTGES3, RBBP7, DDX39A, HDGF, NUPR1, STARD7, POLR2G, NUDC, COX6C, HACD2, UCK2, HNRNPAB, RTN4, GAPDH, PPP1R14B, ATP5PB, CSE1L, COX5A,
UFC1, RFC4, PSMB5, ATF4, MGP, ISOC1, PRSS23, SETP4, HNRNPR, RPS5, POLR1D, OLA1, NDUFS3, MELK, MYC, KPNB1, SNRNP25, CNBP, ALDOA, ATP1B3, TPBG, RPL21, PFKP, DTL, PSMB3,
XPOT, EMG1, EIF4A1, SNRPD2, SEC61B, PTDSS1, PPIF, TIMM8B, FKBP4, SLC19A2, APEX1, MPC2, TUBA1A, TUBA1C, RPS13, MYBL2, CYC1, LAPTM4B, RPL23A, NME1, SRSF2, PRIM1, TOMM6, MRPL15, PHB1,
TYMS, BOLA2, EIF3K, JPT1, ASS1, NASP, UBA52, SSR4, SMS, PRDX6, TXNL4A, SEMA3C, MTHFD1, PCLAF, NDUFA1, PRDX1, NPM3, PTMAP5, MCTS1, CDK1, RTRAF, ATP5PO, PPIH, ANP32B, PSMA5,
SLC7A5, ILF2, LDHA, SNRPD1, XRCC5, RPS19, VDAC2, SUB1, MCM2, PSMA3, SF3B5, EEF1B2, NACA, EIF2S2, H4C3, PABPC4, SNRPE, TMED10, CHCHD2, HOXC4, CTCFL, CEBPB, SIAH2, SHMT2, UNG,
SNU13, EBNA1BP2, ERH, LAPTM4A, UQCRFS1, ODC1, VRK1, PSMD2, LRRC59, TUBB4B, CCNG1, NARS1, BTF3, CDK4, RPL8, SNRPF, CSNK2B, RFC3, IMP4, FEN1, RPS6, CCT7, HIGD1A, PGRMC1, FAU,
DUT, MTHFD2, SEC61G, UBE2C, ACTB, HSP90AA1, DNMT1, AGR2, RUVBL2, HOXC6, MRPL42, RAB31, NDUFB4, YBX1, NME1-NME2, TIMM13, SLC22A5, SLIRP, PCNA, TMEM258, MIF, MEST, PPP1CC, PSMA7, PRMT1,
CLNS1A, MRPL18, NHP2, PPIA, YARS1, EIF1, ZNF706, PTEN, HSPB1, SRPRB, EXOSC8, POLR2I, NPM1, DKC1, PDIA6, RPL18AP3, PFN2, GLA, LSM7, EVL, BLOC1S5, TBCA, TUBA1B, SOD1, CDV3,
BZW2

Down-regulated or lower (249):
ABCC5, ACKR3, ACSL3, ADIPOR2, ANK3, APPBP2, ARL6IP1, ARL6IP5, ATP5F1A, ATP5MG, ATP5PD, ATP6AP1, ATP6V1G1, BAMBI, BCAS2, BCAS3, BEX3, BIK, BNIP3L, BZW1, C1orf115, CAB39, CALM1, CBX6, CCNG2,
CCNI, CD24, CD47, CD63, CDH3, CEP15, CIRBP, CLIC1, CLTC, CLU, COPB1, COPB2, COX6A1, COX8A, CRYBG1, CSDE1, CSTA, CTNNA1, CTNNB1, CXADR, DBI, DCP2, DCPH1, DDIT4, DDR1,
DDX5, DEGS1, DENR, DHX15, DKK1, DSP, DSTN, DYNLL1, EEF1A1, EEF1A1P9, EEF1G, EEF2, EFEMP1, EFHD1, EFNA1, EIF3F, EIF3L, EIF4A2, EIF4B, ENO1, ESR1, ETFA, FBP1, FTH1, FTH1P5,
FTL, FUT8, GABARAP, GABARAPL2, GATA3, GNAS, GOLPH3, GSE1, GSTM3, GTF2IP1, H3-3B, H3P6, HADHA, HADHB, HDAC1, HEBP1, HILPDA, HLTF, HMGN2, HMGN3, HNRNPA1, HNRNPA1P10, HNRNPA2B1, HNRNPM, HSBP1,
HSPA1A, HSPA1B, ID1, ID2, ID2B, ID3, IER3, IGSF3, INSIG2, IQGAP1, KRT18, KRT8, KRT81, KYNU, LGALS3, LITAF, LRRFIP1, LTA4H, MAGED2, MATN2, MB, MKNK2, MLPH, MMD, MOAP1,
MORF4L1, MORF4L2, MT2A, MXRA5, MYL12B, MYO5C, MYO6, NCOA3, NOP53, NPTN, NQO1, NUCKS1, NVL, OAT, PABPC1, PABPC3, PBX1, PEBP1, PERP, PI4KAP1, PIGP, PIK3R3, PLEKHF2, PMP22, PMPCB,
PNRC2, PPT1, PRKAR1A, PRR5-ARHGAP8, PSAP, PSMB4, PSMD4, PSMD6, PTP4A2, PTPRK, PTTG1IP, PXDN, QARS, RAB13, RAB6C, RAB9A, RACK1, RAP2C, RBM4, RBM47, REEP5, RETREG1, RHOB, RLIM, RNF103,
RPL10, RPL12, RPL13A, RPL13AP6, RPL15, RPL3, RPL30, RPL37, RPL37A, RPL39, RPL41, RPL5, RPL7A, RPLP0, RPLP1, RPS15A, RPS17, RPS2, RPS25, RPS27, RPS28, RPS3, RPS3A, RPS4X, RPS8,
RPS9, S100A10, SATB1, SDC4, SEC11A, SEC13, SELENBP1, SELENOP, SEPTIN2, SERINC5, SH3YL1, SKP1, SLC25A6, SLC35A1, SLC38A1, SNHG32, SPDEF, SPINT2, SRP14, SRP9, SSBP2, TACSTD2, TALDO1, TMBIM6, TMED3,
TMEM106C, TMEM59, TMSB10, TNFRSF12A, TNS3, TOB1, TOMM7, TOP2B, TPT1, TRIM37, TRPS1, TSC22D1, TSPYL1, TTC3, TUG1, TXNIP, UBB, UBC, VAMP8, WSB2, YPEL5, YWHAZ, ZNF217, ZNF91

Study: GSE53394
